Organism: Rattus norvegicus
Source: Enrichr library DrugMatrix
Set type: genes differentially expressed in rat or human cells and tissues after a compound
Resource: https://ntp.niehs.nih.gov/drugmatrix/

Up-regulated or higher (306):
Ccnd2, Clic5, Kcnk3, RGD1561181, Psmc4, Selenop, Tpt1, Isca1, Penk, Ldb3, Hrg, Pabir1, Crat, Exosc4, Cd63, Fabp4, Vdac2, Tpm1, Ehd2, Psma5, Kdelr1, Ndufs7, Hadh, Btg2, Herpud1,
Sult1a1, Ccng1, Lrg1, Naxe, Mmp2, Cyp4b1, Pfdn5, Psmd12, Mpst, Chkb, Pnpla2, Msl3, Txndc15, Bag6, Myh9, Hmga2, Cpt1b, Gdi2, Ubqln4, Arf5, Arl6ip5, Tcf4, Jam2, Me3, Mylk3,
Pkp2, Kat2b, Spag9, Psmc2, Rhoa, Tmem50a, Trir, Plcg1, Slain2, Mypn, Nr0b2, Casq2, Slc25a3, Ptgr1, Sesn1, Ptp4a3, Atp1b1, Acads, Ap2m1, Abra, Pkn1, Tle5, Ldha, Lrpprc, Anxa5,
Spop, Cox6a2, Cpt2, Srsf5, Psmc1, Arhgap21, Slc12a7, Capn15, Psmb4, Nlgn2, Sae1, Abcf1, Myl3, Npm1, Ppp1cb, Snn, Bsg, Wbp2, Nme2, Atp5mf, Septin2, Jtb, Htra3, Prph, Brox,
Mrpl32, Irf2bpl, Acadl, Eif2b4, Resf1, Mfn1, Ltap1, Khdc4, Mapt, Cisd3, Bnip1, Actn2, Smpd1, Acat1, Inhbe, Rps3a, Arl8b, Arap1, Pttg1ip, Pccb, Nptxr, Lama4, Cdipt, Alas1, H1f0,
Tnni3, Txnip, Med1, Ndrg4, Smtn, Kcna2, Tie1, Mag, Ypel3, Ldaf1, Ibsp, RGD1565889, Cidea, Atp5pb, Atf3, Psmd4, Itgb1bp2, Furin, Xirp1, Per1, Folr1, Phldb1, Dhrs7c, Eif5, Gclm,
Esam, Lmcd1, Abca8a, Iftap, Obscn, Rps11, Babam2, Rangrf, Mrps23, Sod1, Ldhb, Gpx3, LOC100125365, Tmem82, Popdc2, Psmd3, Rabl6, Acsl1, Pmpca, Psmd11, Tnnt2, Csrp3, Tob2, Hadhb, Mgp,
Prdx2, Tmem223, Use1, Puf60, Git2, Slpi, Lamp1, Trak2, Cstb, Unc119, Cox5a, Atp5po, Ak3, Acadvl, Nek7, Pdk1, Fkbp1a, Crym, Rps10, Macrod1, Mrpl18, Copb2, Klf9, Decr1, Pecr,
Dsp, Uqcc2, Rps15, Psme1, C1h19orf81, Ppp1cc, Plat, Samm50, Tfam, Il11ra1, Hspb7, Lmod2, Cyp2e1, Tsc22d1, Cryab, Rab11a, Nop53, Id1, Lamtor1, Cdv3l1, Cyb5b, Ramp2, Mims1, Gmpr, Swi5,
Sertad1, Vps51, Dohh, Acox1, Plec, Mybpc3, Rpl12, Sparcl1, Rgs5, Ndufb8, Gfm1, Anp32a, Depp1, Slc2a4, Dstn, Srrm2, Enc1, Dpp7, Hspb8, Rpl32, Anpep, Timp4, Psmd2, Mfn2, Lamb2,
Id3, Ndufa10l1, Tmod1, Pdlim3, Col6a1, Scp2, Pgm2, Ivns1abp, Dusp3, Rps6, Map4k2, Wdr45, Nnt, Usp2, Mtus1, Dhdds, Tnfsf12, Eif2s1, Nmnat3, Adprhl1, Mlycd, Zfp219, Csde1, Idh3g, Pdrg1,
Hspa8, Slc6a8, Slc25a20, Kcnt1, Tacr1, Ghdc, Fkbp5, Fam76a, Map4k3, Glod5, Npc2, Rrp7a, Cd36, Ndufb7, Tnfrsf12a, Chchd3, Mpc1, Rab12, Smad5, Adora3, Apoe, Bola1, RT1-DMb, Stx4, Cox17,
Ifngr1, Ppfibp1, Fh, Tatdn2, Sptbn1, Rps17

Down-regulated or lower (293):
Wls, Tspan3, Ndufb5, Pfdn1, Asic3, Mrps12, Ndufv2, Tubb5, Atp5f1d, Pdk2, Ndufb10, Rrad, Nr3c1, Adprs, Hbs1l, Tubb4b, Klc1, Eef1b2, Mrps25, Cfl1, Hk1, Anp32e, Manf, Bckdhb, Pkdcc,
Phb2, LOC690109, Agrn, Usp28, Myadm, Nudt4, Mrpl17, Ldhal1, Cs, Kansl2, Aldh6a1, Hacd1, Dhrs11, Hsbp1, Rtl8a, Sdhb, Larp4b, Abca1, Gnat3, Ndufa3, Tmem256, Ube2l3, Mrpl45, Abhd14b, Rpp14,
Rbbp7, Lage3, Idi1, Wdr83os, Uncx, Ubl4a, Kank1, Atp5f1c, Dynlt3, Hspb6, Tmem212, Tmem147, Efnb3, Hibadh, Calm2, Mtch2, Ola1, Ptgr2, Rbm39, Thada, Mrpl28, Atp6ap2, Ubl3, Arl2bp, Sirt5,
Sf3b2, Dnpep, Cavin1, C1qbp, Plin3, Usp5, Tigar, Fam111a, Retsat, Ltbp4, Dram2, Serbp1, Snx5, Mtx2, Ppp1r3c, Echs1, Ybx3, Habp4, Gadd45a, Cxxc5, S100a13, Psmb7, Irx4, Esd, Tmem65,
Rpl10, Cox10, Gspt1, Dynll1, Hopx, Stard7, Ntm, Fech, Tmem11, Ehd4, Rps8, Rarres2, Pacsin2, Igfbp6, Txn1, Rnf114, Park7, Fhl2, Atp5f1a, S100a16, Rab4a, Postn, Uba2, Plbd1, Wsb2,
Rpl6, Pkig, Osbpl9, Mrps7, Apln, Kgd4, Hnrnpk, Sdcbp, Mavs, Spcs3, Snw1, Atp5mc3, Cox8b, Doc2g, Tefm, Emc6, Tceal9, LOC312678, Pcbp1, Fcf1, Ybx1, Lamtor2, Hcfc1r1, Ndufb11, Timm21,
Efr3a, Atp5mc2, Atp6v0b, Rhot1, Mrpl30, Apba2, Slc38a2, Pacc1, Cox7a2l, Ppp1r14c, Ppa1, Ankmy2, Cd74, Cav1, Rnf10, Stmn1, Hmgn1, Suclg1, Coq3, Uqcrh, Pla2g5, Fth1, Mrpl42, Clpx, Pnpt1,
Zeb1, Afg3l2, Col4a1, Zfand6, Bcap31, Ran, Fhl1, Bola3, Ube2f, Fitm2, Itga7, Rere, Mrpl10, Tcp1, Sec11c, Ywhae, Calm3, Anapc5, Napa, Ckm, Actr10, Inha, Gtf2h5, Smap2, Ca14,
Atp5mc1, Coa5, Tcea3, Egln3, Cpeb4, Plaat3, Auh, Vegfa, Mesd, Alas2, Mlip, Nrep, Dyrk2, St3gal6, Pyroxd2, Lgals3bp, G0s2, Hspe1, Flna, Nipsnap1, Mrpl41, Sh3bgr, Bmal1, Hspa5, Amfr,
Tjp1, Ddi2, Rpl23, Rnf7, Ptpn11, Rps19, Iqsec2, Ap1s2, Lamtor3, Prc1, Tpm2, Sparc, Spink8, Tomm22, Palm2akap2, Egln1, Inpp5a, Pole4, Cox7b, Tsen34, Tfrc, Mrpl53, Hprt1, Lsm14a, P4hb,
Ccdc47, Pgk1, Igfbp5, Sec11a, Ciao2b, Tnni3k, Hnrnpm, Trex1, Tmcc2, Micos10, Btbd1, Lum, Immt, Banf1, Zfp462, Slc25a4, Cdk19, Dlc1, Cycs, Dennd5a, Gja1, Ufl1, Rab11b, Schip1, Acaa2,
Arf4, Ppp2ca, Pitpnb, Uqcrc2, Tns1, Cisd1, Dusp7, Sypl1, Mrfap1, Bpnt1, Mknk1, Mef2a, Pgam1, Snx3, Bzw2, Eif4a1, Gask1b, Rps20

Gene set: Tiapride-1200 mg/kg in Water-Rat-Heart-1d
